Gene set: pyrimethamine-1474
Species: Homo sapiens
Database: Harmonizome dataset CMAP Signatures of Differentially Expressed Genes for Small Molecules
Set type: small molecule perturbation
Association: gene-small molecule associations by differential expression of gene following small molecule perturbation
Measurement: gene expression by microarray

Increased expression (100):
AHNAK2, AKAP8L, ALDH1L1, ALDH4A1, ALDH5A1, AMPD3, ARHGEF10, ASB1, BCL2A1, BCL2L10, CACNA1I, CCPG1, CD44, CD6, CDK5R1, CFLAR, CGA, CHAC1, CHST8, CLCF1, CTDSPL, CUL9, CYLD, CYP27A1, CYTH1,
DCTN1, DHRS12, DLGAP4, DNAH17, DNAJA4, DOCK5, DRC9, EHMT2, FBLN1, FBXW10B, FGF16, FZR1, GAS2, GCNT1, GEMIN8, GFI1, GRIK5, GYG2, HIF3A, HIVEP3, HNRNPA0, HOXC8, IFI6, IFITM1, JPT2,
KCNJ15, KRT31, LAMP1, LHX1, LIME1, LRFN3, LRRC23, MAN2A2, MICAL1, MLLT10, MMP25, NELL2, NF2, NUP214, PCBP3, PCDHB6, PLCB3, PON1, POU3F4, PRDX2, PRKAA2, PRKDC, PTPRS, RAB6A, RAD52,
RASAL1, RECQL5, RETREG1, RHEB, RNF125, SCD5, SETD1A, SH3BP2, SLC12A4, SLC25A30, SLC2A5, SLC30A3, SLC4A4, SPON1, TAOK1, TBC1D2B, TLR2, TMEM144, TMEM209, TMEM259, TMPRSS2, UBE3A, VAPB, ZDHHC14, ZNF134

Decreased expression (97):
ACAD8, AKR1C3, ARHGEF16, ARSB, ATAD5, AZI2, C14orf132, C21orf91, C9orf40, CALCOCO1, CAMK1, CAPRIN2, CASP3, CCDC92, CCNT1, CEBPA, CIDEC, CRELD1, CTDP1, CTNNBIP1, CUEDC1, DLST, DOC2A, EMSY, EPHA2,
FBXL2, FBXO3, FBXO31, FBXW7, FLRT3, GID4, GNG4, GNG7, H2AC13, H2AC14, HINFP, HIRA, HP1BP3, HSD17B11, HSPA1L, IDI2-AS1, IPO8, KREMEN2, LRP5, LSM14B, MAGEF1, MAP3K6, MFSD11, MSL2, MXD3,
NAV2, NDE1, NDUFAF7, NR1H3, OGDH, OLFML2A, PARD6A, PIGZ, PNPLA6, PRRG2, PTPRU, RAB3IL1, RASSF1, RIN2, RNF121, RNF126P1, RNF19B, RNF31, SEMA4A, SERPINA5, SH2B3, SLC25A23, SLC25A40, SLC26A2, SLC38A12,
SMPD2, SND1-IT1, SNX15, SNX16, SYNGR3, SYNJ2BP, TMEM184B, TMEM53, TMSB15A, TNKS2, TNRC6B, TRAIP, TSPYL2, UBQLN4, VPS9D1, WDR25, ZC3H12A, ZFAND3, ZNF141, ZNF423, ZNF573, ZSCAN31
